Gene set: crotamiton-5689
Species: Homo sapiens
Database: Harmonizome dataset CMAP Signatures of Differentially Expressed Genes for Small Molecules
Set type: small molecule perturbation
Association: gene-small molecule associations by differential expression of gene following small molecule perturbation
Measurement: gene expression by microarray

Increased expression (99):
- AMBP (alpha-1-microglobulin/bikunin precursor)
- GADD45G (growth arrest and DNA damage inducible gamma)
- MOCS1 (molybdenum cofactor synthesis 1)
- KLRF1 (killer cell lectin like receptor F1)
- LIMK2 (LIM domain kinase 2)
- FZD10 (frizzled class receptor 10)
- CD80 (CD80 molecule)
- RSPH14 (radial spoke head 14 homolog)
- ANKRD2 (ankyrin repeat domain 2)
- PCDH1 (protocadherin 1)
- ZNF287 (zinc finger protein 287)
- ITGB3 (integrin subunit beta 3)
- DMWD (DM1 locus, WD repeat containing)
- HOXC5 (homeobox C5)
- DGCR5 (DiGeorge syndrome critical region gene 5)
- CCDC28B (coiled-coil domain containing 28B)
- SLC28A1 (solute carrier family 28 member 1)
- GRIN2A (glutamate ionotropic receptor NMDA type subunit 2A)
- ADGRB3 (adhesion G protein-coupled receptor B3)
- CYP2C9 (cytochrome P450 family 2 subfamily C member 9)
- ADORA1 (adenosine A1 receptor)
- NDRG2 (NDRG family member 2)
- MR1 (major histocompatibility complex, class I-related)
- SRSF7 (serine and arginine rich splicing factor 7)
- AGAP2 (ArfGAP with GTPase domain, ankyrin repeat and PH domain 2)
- KIR2DL3 (killer cell immunoglobulin like receptor, two Ig domains and long cytoplasmic tail 3)
- SLC15A1 (solute carrier family 15 member 1)
- APCS (amyloid P component, serum)
- GIMAP6 (GTPase, IMAP family member 6)
- SORBS1 (sorbin and SH3 domain containing 1)
- SIT1 (signaling threshold regulating transmembrane adaptor 1)
- GABBR2 (gamma-aminobutyric acid type B receptor subunit 2)
- FST (follistatin)
- ZNF518A (zinc finger protein 518A)
- TAS2R1 (taste 2 receptor member 1)
- SNCA (synuclein alpha)
- SEMA3B (semaphorin 3B)
- HOXA9 (homeobox A9)
- LIMD1 (LIM domain containing 1)
- ADH1B (alcohol dehydrogenase 1B (class I), beta polypeptide)
- ADGRL3 (adhesion G protein-coupled receptor L3)
- PDE4DIP (phosphodiesterase 4D interacting protein)
- ATG10 (autophagy related 10)
- SPOCK3 (SPARC (osteonectin), cwcv and kazal like domains proteoglycan 3)
- ADRA1B (adrenoceptor alpha 1B)
- SMR3A (submaxillary gland androgen regulated protein 3A)
- NBL1 (NBL1, DAN family BMP antagonist)
- DBH (dopamine beta-hydroxylase)
- CDHR1 (cadherin related family member 1)
- SIPA1 (signal-induced proliferation-associated 1)
- GIMAP5 (GTPase, IMAP family member 5)
- CD8A (CD8 subunit alpha)
- FGR (FGR proto-oncogene, Src family tyrosine kinase)
- NCAM1 (neural cell adhesion molecule 1)
- SNTB2 (syntrophin beta 2)
- C5AR1 (complement C5a receptor 1)
- VPS53 (VPS53 subunit of GARP complex)
- H1-4 (H1.4 linker histone, cluster member)
- PCSK2 (proprotein convertase subtilisin/kexin type 2)
- SYP (synaptophysin)
- HLA-DPA1 (major histocompatibility complex, class II, DP alpha 1)
- TMT1A (thiol methyltransferase 1A)
- H2BC15 (H2B clustered histone 15)
- CYP2D6 (cytochrome P450 family 2 subfamily D member 6 (gene/pseudogene))
- MS4A1 (membrane spanning 4-domains A1)
- STS (steroid sulfatase)
- PRRG3 (proline rich and Gla domain 3)
- PPP1R17 (protein phosphatase 1 regulatory subunit 17)
- EPHA5 (EPH receptor A5)
- ADAMTS5 (ADAM metallopeptidase with thrombospondin type 1 motif 5)
- RB1 (RB transcriptional corepressor 1)
- CD22 (CD22 molecule)
- LINC00260 (long independently transcribed non-coding RNA 260)
- IRF2BP1 (interferon regulatory factor 2 binding protein 1)
- TRHDE (thyrotropin releasing hormone degrading enzyme)
- HP (haptoglobin)
- MAF (MAF bZIP transcription factor)
- TUBA4B (tubulin alpha 4b)
- KCNJ5 (potassium inwardly rectifying channel subfamily J member 5)
- FOXN3 (forkhead box N3)
- DLX4 (distal-less homeobox 4)
- TBX6 (T-box transcription factor 6)
- TNFRSF9 (TNF receptor superfamily member 9)
- KCNN2 (potassium calcium-activated channel subfamily N member 2)
- RGS6 (regulator of G protein signaling 6)
- HFE (homeostatic iron regulator)
- ZBTB18 (zinc finger and BTB domain containing 18)
- EPN1 (epsin 1)
- MINDY2 (MINDY lysine 48 deubiquitinase 2)
- MEG3 (maternally expressed 3)
- RIN1 (Ras and Rab interactor 1)
- CCDC40 (coiled-coil domain 40 molecular ruler complex subunit)
- CYP11B1 (cytochrome P450 family 11 subfamily B member 1)
- SMAD9 (SMAD family member 9)
- DPP6 (dipeptidyl peptidase like 6)
- KRT83 (keratin 83)
- OBSCN (obscurin, cytoskeletal calmodulin and titin-interacting RhoGEF)
- CCZ1 (CCZ1 vacuolar protein trafficking and biogenesis associated)
- COL10A1 (collagen type X alpha 1 chain)

Decreased expression (97):
- MICALL2 (MICAL like 2)
- ZBTB6 (zinc finger and BTB domain containing 6)
- LMNB1 (lamin B1)
- MVD (mevalonate diphosphate decarboxylase)
- BMAL2 (basic helix-loop-helix ARNT like 2)
- SLC16A10 (solute carrier family 16 member 10)
- FARP2 (FERM, ARH/RhoGEF and pleckstrin domain protein 2)
- KCTD20 (potassium channel tetramerization domain containing 20)
- PODNL1 (podocan like 1)
- CLUHP3 (CLUH pseudogene 3)
- EFNA3 (ephrin A3)
- GPX2 (glutathione peroxidase 2)
- SYT17 (synaptotagmin 17)
- PITX2 (paired like homeodomain 2)
- FAM169A (family with sequence similarity 169 member A)
- ZNF428 (zinc finger protein 428)
- WLS (Wnt ligand secretion mediator)
- YEATS2 (YEATS domain containing 2)
- TRABD (TraB domain containing)
- TRIM25 (tripartite motif containing 25)
- ZC3H3 (zinc finger CCCH-type containing 3)
- GSTM2 (glutathione S-transferase mu 2)
- IMPDH1 (inosine monophosphate dehydrogenase 1)
- APH1A (aph-1A gamma-secretase subunit)
- ZNF573 (zinc finger protein 573)
- GTF3C5 (general transcription factor IIIC subunit 5)
- GPATCH2L (G-patch domain containing 2 like)
- ZNF254 (zinc finger protein 254)
- ECI1 (enoyl-CoA delta isomerase 1)
- ZFTA (zinc finger translocation associated)
- AP4M1 (adaptor related protein complex 4 subunit mu 1)
- ADCY6 (adenylate cyclase 6)
- S100A9 (S100 calcium binding protein A9)
- DGAT1 (diacylglycerol O-acyltransferase 1)
- ACTL8 (actin like 8)
- RPH3AL (rabphilin 3A like (without C2 domains))
- SLC25A21 (solute carrier family 25 member 21)
- FAM131A (family with sequence similarity 131 member A)
- NPM3 (nucleophosmin/nucleoplasmin 3)
- KRT13 (keratin 13)
- IKZF5 (IKAROS family zinc finger 5)
- MDM4 (MDM4 regulator of p53)
- BMERB1 (bMERB domain containing 1)
- APBB3 (amyloid beta precursor protein binding family B member 3)
- LTBP2 (latent transforming growth factor beta binding protein 2)
- S100A4 (S100 calcium binding protein A4)
- MORC3 (MORC family CW-type zinc finger 3)
- NES (nestin)
- LSM14B (LSM family member 14B)
- ZMAT5 (zinc finger matrin-type 5)
- POLD1 (DNA polymerase delta 1, catalytic subunit)
- CORT (cortistatin)
- NAG18
- STIM1 (stromal interaction molecule 1)
- OPA3 (outer mitochondrial membrane lipid metabolism regulator OPA3)
- PCDHB3 (protocadherin beta 3)
- ABHD14A (abhydrolase domain containing 14A)
- KLF2 (KLF transcription factor 2)
- MOGS (mannosyl-oligosaccharide glucosidase)
- SPTLC3 (serine palmitoyltransferase long chain base subunit 3)
- STARD5 (StAR related lipid transfer domain containing 5)
- RPL13P5 (ribosomal protein L13 pseudogene 5)
- PRR7 (proline rich 7, synaptic)
- TBC1D17 (TBC1 domain family member 17)
- FOXRED2 (FAD dependent oxidoreductase domain containing 2)
- HSPA2 (heat shock protein family A (Hsp70) member 2)
- CYP26A1 (cytochrome P450 family 26 subfamily A member 1)
- H2BC4 (H2B clustered histone 4)
- APLP1 (amyloid beta precursor like protein 1)
- NEK11 (NIMA related kinase 11)
- OVGP1 (oviductal glycoprotein 1)
- C6orf47 (chromosome 6 open reading frame 47)
- MTHFD2L (methylenetetrahydrofolate dehydrogenase (NADP+ dependent) 2 like)
- ID3 (inhibitor of DNA binding 3)
- TAF15 (TATA-box binding protein associated factor 15)
- POLL (DNA polymerase lambda)
- SCMH1 (Scm polycomb group protein homolog 1)
- RPGRIP1L (RPGRIP1 like)
- POLR1HASP (POLR1H antisense, pseudogene)
- HPN (hepsin)
- ALOX12P2 (arachidonate 12-lipoxygenase pseudogene 2)
- BAX (BCL2 associated X, apoptosis regulator)
- CRABP1 (cellular retinoic acid binding protein 1)
- NDRG1 (N-myc downstream regulated 1)
- FKBP10 (FKBP prolyl isomerase 10)
- SPINK5 (serine peptidase inhibitor Kazal type 5)
- RFTN1 (raftlin, lipid raft linker 1)
- TRIP10 (thyroid hormone receptor interactor 10)
- PLPP2 (phospholipid phosphatase 2)
- IFT140 (intraflagellar transport 140)
- PRELID3A (PRELI domain containing 3A)
- STX5 (syntaxin 5)
- GALK1 (galactokinase 1)
- ERCC4 (ERCC excision repair 4, endonuclease catalytic subunit)
- KLF7 (KLF transcription factor 7)
- POM121 (POM121 transmembrane nucleoporin)
- H3C2 (H3 clustered histone 2)
